# Sapanisertib_COLO 205

Organism: Homo sapiens
Source: Harmonizome dataset Tahoe Therapeutics Tahoe 100M Perturbation Atlas
Set type: drug perturbation
Association: gene-drug perturbation associations by differential expression of gene following drug perturbation
Measurement: gene expression by RNA-seq

Sapanisertib perturbation in COLO 205 cell line (Tahoe Therapeutics)

Increased expression (100):
- LMO7 (LIM domain 7)
- MACC1 (MET transcriptional regulator MACC1)
- CHST11 (carbohydrate sulfotransferase 11)
- B4GALT5 (beta-1,4-galactosyltransferase 5)
- SMAD3 (SMAD family member 3)
- HIVEP2 (HIVEP zinc finger 2)
- NCKAP5 (NCK associated protein 5)
- ZBTB20 (zinc finger and BTB domain containing 20)
- VMP1 (vacuole membrane protein 1)
- MAP3K5 (mitogen-activated protein kinase kinase kinase 5)
- DIP2B (DIP2 acetate--CoA ligase B (putative))
- PTBP3 (polypyrimidine tract binding protein 3)
- CCNL1 (cyclin L1)
- MYO1E (myosin IE)
- YAP1 (Yes1 associated transcriptional regulator)
- MBNL2 (muscleblind like splicing regulator 2)
- STK24 (serine/threonine kinase 24)
- PLCB1 (phospholipase C beta 1)
- RUNX1 (RUNX family transcription factor 1)
- BTBD9 (BTB domain containing 9)
- DUSP16 (dual specificity phosphatase 16)
- GPCPD1 (glycerophosphocholine phosphodiesterase 1)
- CREB3L2 (cAMP responsive element binding protein 3 like 2)
- SIPA1L2 (signal induced proliferation associated 1 like 2)
- FNDC3B (fibronectin type III domain containing 3B)
- CDHR2 (cadherin related family member 2)
- FHIP1A (FHF complex subunit HOOK interacting protein 1A)
- IGF2BP2 (insulin like growth factor 2 mRNA binding protein 2)
- TRIM2 (tripartite motif containing 2)
- HUWE1 (HECT, UBA and WWE domain containing E3 ubiquitin protein ligase 1)
- SAMD4A (sterile alpha motif domain containing 4A)
- ALPK1 (alpha kinase 1)
- BCLAF1 (BCL2 associated transcription factor 1)
- SGPP2 (sphingosine-1-phosphate phosphatase 2)
- CTNNB1 (catenin beta 1)
- MGAT5 (alpha-1,6-mannosylglycoprotein 6-beta-N-acetylglucosaminyltransferase)
- LRCH1 (leucine rich repeats and calponin homology domain containing 1)
- ATP10B (ATPase phospholipid transporting 10B (putative))
- NAMPT (nicotinamide phosphoribosyltransferase)
- HNRNPA1 (heterogeneous nuclear ribonucleoprotein A1)
- SYT1 (synaptotagmin 1)
- ASPH (aspartate beta-hydroxylase)
- RBM26 (RNA binding motif protein 26)
- MSI2 (musashi RNA binding protein 2)
- AFAP1L2 (actin filament associated protein 1 like 2)
- ESYT2 (extended synaptotagmin 2)
- ETV6 (ETS variant transcription factor 6)
- FOSL2 (FOS like 2, AP-1 transcription factor subunit)
- UBR1 (ubiquitin protein ligase E3 component n-recognin 1)
- KYNU (kynureninase)
- DOCK5 (dedicator of cytokinesis 5)
- IMMP2L (inner mitochondrial membrane peptidase subunit 2)
- OCLN (occludin)
- ARGLU1 (arginine and glutamate rich 1)
- RFX3 (regulatory factor X3)
- PELI2 (pellino E3 ubiquitin protein ligase family member 2)
- ARHGAP12 (Rho GTPase activating protein 12)
- PDZD8 (PDZ domain containing 8)
- TBC1D5 (TBC1 domain family member 5)
- TOP2A (DNA topoisomerase II alpha)
- MAN1A1 (mannosidase alpha class 1A member 1)
- ABCA1 (ATP binding cassette subfamily A member 1)
- TMEM65 (transmembrane protein 65)
- UBAC2 (UBA domain containing 2)
- NFAT5 (nuclear factor of activated T cells 5)
- ST14 (ST14 transmembrane serine protease matriptase)
- KDM6A (lysine demethylase 6A)
- TMEM51 (transmembrane protein 51)
- PTEN (phosphatase and tensin homolog)
- UBR2 (ubiquitin protein ligase E3 component n-recognin 2)
- SLC22A23 (solute carrier family 22 member 23)
- MAP3K1 (mitogen-activated protein kinase kinase kinase 1)
- PUM2 (pumilio RNA binding family member 2)
- SMURF1 (SMAD specific E3 ubiquitin protein ligase 1)
- TEAD1 (TEA domain transcription factor 1)
- RALGAPA2 (Ral GTPase activating protein catalytic subunit alpha 2)
- TGFBR3 (transforming growth factor beta receptor 3)
- RAPGEF2 (Rap guanine nucleotide exchange factor 2)
- SAMD12 (sterile alpha motif domain containing 12)
- XDH (xanthine dehydrogenase)
- KMT2E (lysine methyltransferase 2E (inactive))
- RAD51B (RAD51 paralog B)
- PCCA (propionyl-CoA carboxylase subunit alpha)
- AKAP13 (A-kinase anchoring protein 13)
- RFX2 (regulatory factor X2)
- FOXP1 (forkhead box P1)
- TNFRSF21 (TNF receptor superfamily member 21)
- TMC5 (transmembrane channel like 5)
- SMYD3 (SET and MYND domain containing 3)
- ADAM10 (ADAM metallopeptidase domain 10)
- SLTM (SAFB like transcription modulator)
- EFNB2 (ephrin B2)
- AMBRA1 (autophagy and beclin 1 regulator 1)
- PAN3 (poly(A) specific ribonuclease subunit PAN3)
- ACSL5 (acyl-CoA synthetase long chain family member 5)
- SESTD1 (SEC14 and spectrin domain containing 1)
- CLYBL (citramalyl-CoA lyase)
- EPS8 (EGFR pathway substrate 8, signaling adaptor)
- EREG (epiregulin)
- ATP9A (ATPase phospholipid transporting 9A)

Decreased expression (100):
TPT1, B2M, PTMA, RNF213, ANXA2, LYZ, HLA-B, INTS6, PARP14, IFI6, STAT1, EPSTI1, HSPA5, ARHGAP26, SP100, NPSR1, SQSTM1, GAPDH, XAF1, RIGI, IFIT3, PERP, PLA2G2A, PLSCR2, RSAD2,
MX2, TM4SF19, PKM, MX1, HCN1, ACTG1, NT5C3A, AREG, IFI27, DDX60, GMDS, IFIT2, TXNIP, FTL, EGR1, SCD, DDX60L, EGLN3, RAB7A, ATP1B1, CYP3A5, IFIH1, SSH2, MUC20, HLA-C,
RPL35A, RABGAP1L, H1-0, TM4SF1, RPL34, S100A6, S100A10, VCL, TSHZ2, AHNAK, ENO1, ABLIM1, HSP90AA1, SDC4, PGK1, YWHAB, ZMYND8, PMP22, HLA-E, RPL7L1, IER3, RRBP1, C6orf132, GOLGB1, HNRNPA2B1,
APOL1, OAS2, PHF3, VDAC1, SYNE2, MT2A, TFF3, LIMA1, RPS6, SAMD9L, SLC12A2, JUN, TMSB10, ANKRD10, EIF2AK2, ADAR, TNFSF10, RPL23, ERRFI1, ZSWIM6, DSCAML1, RPS24, SLC38A1, AKR1C2, SAMD9
